Organism: Homo sapiens
Source: Enrichr library LINCS L1000 Chem Pert Consensus Sigs
Set type: genes differentially expressed after treatment with a drug or compound
Resource: https://maayanlab.cloud/sigcom-lincs/#/Download

Up-regulated or higher (245):
ACOT7, ACP5, ACSM3, ADGRG6, ADIRF, AFG2B, AGT, AGTR1, ALDH8A1, AOC1, AOPEP, APOL1, AQP3, AREG, ARG1, ATP5F1E, ATP5MC2, ATP6V0B, ATRAID, AUP1, AZU1, BASP1, BEX4, BIRC3, BMP2,
BST2, C4BPB, C5, CACNA2D3, CALCRL, CBFB, CCL19, CCNB2, CD27, CD37, CD40, CDCA4, CDH13, CDH2, CEACAM1, CEACAM6, CFB, CHIT1, CLIC2, CLIC4, CNBP, COBLL1, COPS2, COQ2, CPE,
CPS1, CRHBP, CRIP1, CRIP2, CRISP3, CRLF1, CRYM, CTSZ, CXCL1, CXCL10, CXCL11, CXCL13, CXCL14, CXCL9, DACH1, DDX3Y, DEFB1, DEPTOR, DNAJA2, DNAJC12, DPP4, DRAM1, EIF1AY, EIF5A, EIF5B,
ELANE, EMCN, ERG, ESM1, ETS2, F5, FAM171A1, FANCI, FBP1, FBXO21, FGL2, FKBP1B, FZD10, G0S2, GATM, GCH1, GPI, GPRASP1, GRB14, GYG1, HMGB3, HNRNPH3, HSD11B1, HSD17B6, HSPH1,
ID1, IDO1, IL15, IL6ST, INHBA, IRX5, ISG20, ITFG1, JCHAIN, KANK1, KCNAB1, KCNJ15, KCNK5, KDM5D, KDSR, KIF11, KLHL21, KRT13, KRT16, KRT17, LAMP3, LAPTM4B, LSM5, LTA4H, LUM,
LXN, LY96, LYZ, MAL, MALL, MAP7, MARCKS, MCOLN1, MEIS1, MEOX1, MGP, MINPP1, MMP12, MSMB, MSRB1, NETO2, NNMT, NPY, NPY1R, NR2F1, NSA2, NSDHL, NT5C2, ODC1, OLFM4,
ORC2, ORM1, OSBPL10, PAH, PCP4, PDE2A, PHF10, PIM1, PLN, PLPP1, PLSCR3, PNO1, PPIG, PPP1R13B, PPP1R3C, PPP2R3A, PRTN3, PSCA, PTP4A1, QPCT, RAB21, RAD51, RAPGEF2, REV1, RHCG,
RHOBTB1, RIDA, RIT1, RNASE3, RNF167, RPS27L, RPS4Y1, RRS1, S100P, SEC11A, SEL1L3, SEMA3F, SERPINB2, SGK1, SHOC2, SLC12A1, SLC17A3, SLC27A2, SLC3A1, SLC44A4, SLC6A14, SLC75A1, SLCO3A1, SLCO4C1, SLPI,
SMAD7, SORBS2, SOWAHC, SRGN, SST, STOM, SVIL, SYNE2, TACSTD2, TAF15, TAP1, TAPBP, TBC1D31, TCIM, TESC, TFPI, TFPI2, TIMM22, TLE4, TLK2, TM4SF1, TM7SF2, TMEM45A, TMSB15A, TNFRSF11B,
TNIP1, TOX3, TPM2, TRIM22, TSPAN8, TSPYL1, TSPYL5, TUBA4A, TXNDC9, UCP2, UGT2B28, UQCRB, UTP3, WTAP, ZCCHC2, ZDHHC11, ZNF318, ZNF532, ZNF586, ZSCAN16

Down-regulated or lower (245):
ISLR, RANBP9, SMC1A, B4GALT6, MAGEA1, CAPN2, CHI3L1, DNTT, ACSL1, COL11A1, LAMA4, FAM169A, EFNB2, TAOK3, TSPAN13, ITGA10, IL17RB, EPHB2, EIF1AX, AHR, NR1D2, MYOF, DLX5, PIK3R1, CERS6,
COLEC12, SYT1, BLVRB, IFT25, SMYD3, FUCA1, GLIPR1, TPSB2, LMO4, MME, ITM2C, LEF1, RIOX2, MT3, RASSF2, SDC3, DLK1, NAMPT, ARMCX3, STAB1, LAGE3, MAGEA10, CD99, STEAP1, FUT9,
SLCO2B1, SLC11A1, BLNK, MAGED1, ANO1, DAAM1, KCTD12, SLC2A1, MCUR1, PLCE1, ZNF395, SPARCL1, PLEK2, LAT2, CSF1R, GFAP, NEK7, KRT19, PUDP, DCT, SRPX2, PXN, MRPL24, CTBS, MMP19,
OLFML3, HYOU1, RPA3, RHOC, CD320, CD163, SRPX, ZFP36L1, ENC1, FAM3C, CDC25B, SYBU, GRB7, PDGFRA, IGSF3, DLD, SORL1, P2RX4, CHI3L2, SMYD2, ASNS, STK26, PLAC1, IGFBP4, EFR3A,
ZNF264, AHCYL1, RAP2A, DYNC1I1, ABHD6, CSRP2, PLEKHB1, PAPSS2, EMILIN1, DDX10, CHAC1, FEZ1, SSX1, NDRG4, GAS2L1, CDC20, SACM1L, TGFBI, BCHE, VPS72, INHBB, MAGEA6, THBS4, ATF3, GYPC,
AGAP1, FMOD, MLPH, GLB1L2, NLRP2, TBC1D9B, SCG2, ACP6, VTCN1, ETV5, TFAP2C, TNIK, DPYD, ADORA2B, SCGB2A1, VSIG4, ITGB4, FABP6, PARP2, MKNK1, RGL1, ABCD3, MLF1, DLG5, PIK3CA,
ANXA1, GPM6B, FCGBP, RAB25, NACC2, IER5, RBP1, XYLT1, ABHD4, ATP1A1, MAGEA12, ALDH1A3, SERINC5, ZBTB20, BAALC, KIFAP3, RAB9A, REEP5, CD14, SLC1A3, HPGD, ANKRD10, SEMA3C, DYNC1LI2, PTN,
GSDMB, TENT4A, HILPDA, TYRP1, HPS4, CD34, SLC26A2, PPIP5K2, HOXB7, CHST11, NRN1, CHN1, HS3ST1, CD53, CX3CR1, PTPRE, NPIPB3, LY6E, LYPLA1, IFI27, PTPRZ1, NFATC3, FABP7, GNG12, F13A1,
SERPINF1, GMPR, EMP1, ANXA9, ANK2, MAGEA3, IFNAR1, CST6, FAM107A, MPC2, ADA, RHOBTB3, HDHD5, GAS7, UBA1, JAG1, PRKCB, ENTPD1, HSPA6, C5AR1, NAV3, NFAT5, NRCAM, OSR2, CDH3,
GALNT10, KDM6A, PTPRN2, SCGB2A2, LMNA, MYBPC1, TRAF3IP2, PDIA4, CD248, TSC22D1, DHRS2, TWIST1, FGFR1, DNMT1, STC2, SLN, RCBTB1, LGMN, AUTS2, PRAME

Gene set: SA-1455884
